Gene list: Losartan-1000 mg/kg in Water-Rat-Kidney-1d
Species: Rattus norvegicus
Database: Enrichr library DrugMatrix
Set type: genes differentially expressed in rat or human cells and tissues after a compound
Resource: https://ntp.niehs.nih.gov/drugmatrix/

Up-regulated or higher (407):
Adi1, Pck1, Parp2, Hmgn1, Chpt1, Thada, Hmgb1, Smagp, Ran, Eef1g, Aldh6a1, Atp5mc1, Ninj1, Glul, Itgb1, Fam120a, Folr1, Gsr, Derl1, Ptpn11, Ephx1, LOC100910973, Kctd9, Slc25a10, Rad23b,
Cisd1, Tmem183a, Tsc22d1, Pgrmc1, Sypl1, Clta, Cux1-ps1, Itpa, Ap2m1, Npm1, Nfe2l2, Usp5, Sumo3, Anp32e, Gtf2h5, Enpep, Apoe, Gdi2, Mgat4b, Ltbp4, Dnaja2, Plpbp, Acta2, Hnrnpm, Sec23b,
Tgoln2, Snw1, Stradb, Rps8, Trim28, Atp1b1, Sod1, Mgp, Col6a3, Hnrnpk, Adhfe1, Emc3, Itm2c, Rtl8a, Lyz2, Smad4, Fbxo22, Krcc1, Kctd6, Vmp1, Cd74, Slc35b2, Ciapin1, Vdac2, Wsb2,
Tnfsf12, Abhd14b, Ubqln1, Eef1b2, Chdh, Ctss, Degs1, Sf3b2, Plbd2, C17h6orf62-ps1, Psma1, Git1, Mrps35, Slc19a1, Tmed2, Cfl1, Zfp638, Nit2, Atp5f1a, Trappc1, Tmbim6, Ccdc47, Acyp1, Cotl1, Csrp1,
Lsm14a, Rps11, Prps1, Gclc, Bri3, Rnf7, Gpx2, Nme1, Dcph1, Rab24, Uba2, Hao2, Micos10, Slc38a3, Fbxw5, Ppfia4, Nedd4, Ndufa3, Septin4, Rock2, Mast4, Commd9, Kiaa1191, Fh, Cdo1,
Hsf1, Hspa2, Rmnd5a, Rhot1, Ugdh, Cdk11bl1, Plac8, Stard7, Col4a1, Itprid2, Acss2, Dusp3, Hmgn3, C1qbp, Klk1b3, Rps3a, Cmpk1, Tjp1, P4hb, Psmb4, Rpl6, Rere, RGD1564906, Cdh1, Ppp2r1b,
Sub1, Spp2, Ppp2ca, Tomm22, Cltc, Plekhb2, Ethe1, Larp4b, Slc7a7, Rnasek, Hp1bp3, Mrfap1, Snx2, Igfbp3, Rbm8a, Acadm, Cyp4a8, Pgam1, Il33, Lrp2, Esd, C1h9orf85, Bkgd, Rpl29, Dstn,
Gpat4, Cpt1a, Rack1, Mtmr6, Dpp4, Ak3, Plau, Tst, Hsd11b2, Cox5a, Rab29, Rps19, Crtap, Adra1b, Sult1c2a, Stat3, Mmp11, G0s2, Smad5, Epcam, Dab2ip, Atad1, Selenop, Ctsd, Atp6ap2,
LOC366772, Rbm39, Unc5a, Rnps1, Rida, Tgm2, Hspa8, Rheb, Nrep, Ankrd13c, Dynll1, Cib1, Akr7a3, Nit1, Ak2, Furin, Ewsr1, Macir, Cox18, Sdhd, Bex3, Akr1a1, Kcna2, Uqcrh, Gatm,
Prdx1, Dusp7, Snx3, Txn1, Fbln5, Cyb5a, Pdia3, Sdcbp, Spcs3, Snrpb, Ezr, Lamp1, Fhl1, Rrp1, Myh9, Hdip1, Nubp1, Slc3a1, Inmt, Cd63, Tmem150a, Aldh3a2, Eef2, Stmn1, Wdr1,
Wbp2, Col4a5, Lrpap1, Vdac3, Selenof, Slc38a2, Zc3h15-ps3, Pnpla2, Pon2, Col6a1, Bcap31, Pcbp1, RT1-Da, Cbfb, Bckdk, Anapc5, Copz1, Ptcd3, Fth1, Tm9sf2, Psat1, Usp3, Rpl23, Cndp1, Srsf5,
Atp5f1c, Adss2, Ces1c, Ndufa10l1, Serp1, Canx, Pyroxd2, Gpbp1, Hsbp1, Calm3, Atp5mc3, Spp1, Minpp1, Ltv1, Ctsl, Tram1, Ammecr1l, Hibadh, Cryab, Acox1, Tollip, Samd4b, Arid2, Tep1, Acy1,
Phb2, Bzw1, Odc1, Rab11a, Pttg1ip, Ssr2, Tnfrsf12a, Cela1, UGT1A6, Aadat, Hexa, LOC690109, Akap17a, Sfrp2, Wdr83os, Sptbn1, Sparc, C20h6orf136, Ddx27, Msh2, Cycs, Oxa1l, Hspa5, Arl8b, Cx3cl1,
Gclm, Fmo3, Mllt6, Tns1, Atp5po, Commd8, Taldo1, Sh3bgrl3, Arf4, Decr1, Pah, Psenen, Fmo1, Btbd1, Snx5, Ndufs2, Ldha, Ivns1abp, Rfk, Plpp2, Pbld1, Rnf5, Tmem38b, Rraga, Slc25a3,
Galnt11, Gabarap, Ube2l3, Atp5f1d, Tpm4, Eps8, Rnf10, Slc30a9, Gstt3, Fbp1, Napa, Aspg, Gspt1, Id3, Tpt1, Cth, Pnp, Ccni, Anapc11, Smtnl2, Aifm1, Nherf1, Slc3a2, Sec31a, Coa5,
Slc25a33, Upb1, Rps10, Mrpl17, Tagln2, Gstm1, Hif1a, Ndfip1, Btbd2, Tmem252, Ldhb, RGD1561181, Syvn1, Ak4, Atp5mc2, Gosr1, Umod, Abhd14a, Agrn, Lypla2, Nat8f3, Gstp1, Smpd1, Cyp51, Mif,
C10h5orf15, Tomm20, Psmd2, Etnk1, Ppp2cb, Acaa1b, Ccdc80

Down-regulated or lower (193):
Ehd4, Insig2, Cltrn, Pklr, Cmbl, Cdc50a, Prodh2, Rarres2, Capn15, Gnmt, Immt, Atp2b1, Fxyd2, Sft2d2, Pgk1, Fmc1, Mpp1, Rap1gap, Mrps25, Khk, Ube2b, Akap11, Rpp14, LOC302085, Tubb4b,
Cpq, Uqcc2, Cxcl12, Rbis, C1qc, Banf1, Tfrc, Tmem98, Msrb1, Hadh, Acaa2, Fbxo9, Klc1, Sar1b, Slc29a3, Vps25, Pdcd6ip, Adora3, Hacl1, Use1, Ndufb11, Pfdn5, Tff3, Alas2, Tmem256,
Uap1l1, Rreb1, Stt3b, Cox7b, LOC120102456, Glod5, Psmb7, Acadl, Nsdhl, Cept1, Anpep, Psph, Scn4a, Hspe1, Macrod1, Cxxc5, Dnpep, Timm13, Gsta2, Apcs, Plpp5, Sod2, Flna, Kmt2b, Slc22a2,
Slc25a30, Mxd4, Slc7a12, Dpp7, Sc5d, Dnajc15, Copg1, Fgf9, Laptm4b, Glyatl2, Ldhal1, Sert1, Scoc, Mrps31, Inhbe, Kifc1, Ndufa5, Pcmtd2, Rps17, Sostdc1, Cdk19, Ccng1, Mmp2, Rpl12, Cops9,
Agxt2, Hpn, Mmp9, Lzts2, Hmga2, Ndufb8, Prph, Mrps7, Tmem176a, Ibsp, Trappc6a, Espn, Igfbp5, Ppp1r1a, Med1, Defb1, S100a16, Lypla1, Acsm2, Dctpp1, Mvd, Dram2, Rps15, Mrpl45, Src,
Hrg, Psmb3, Bckdhb, Kmt5a, Slco1a8, Acsl4, Retsat, Sars1, Bend5, Aspa, Map4k3, Mrpl16, RGD1565157, Inpp5f, LOC103690178, Adam15, Depp1, Irf2bpl, Tmed7, Mrps5, Pabir1, Ctsh, Palm2akap2, Tacr1, Hikeshi,
Hand1, Gng13, Pecr, Vps51, Ddc, Cops4, Dus1l, H1f0, Iah1, Bsg, Lage3, Rpsa, Gc, Gadd45gip1, C5h1orf210, Mpc1, Rbbp7, Nptxr, Tbca, Acp2, Popdc2, Add3, Copa, Fkbp1a, Rps20,
Psmc2, Slc4a4, Plpp3, Dao, Map3k12, Dapk1, Dis3l, Haao, Erp29, Alcam, Ahcy, Nlgn2, Cox14, Fsaf1, Trap1, Slc6a13, Mrpl18, Ppp4r3a
